Organism: Homo sapiens
Source: Enrichr library L1000 Kinase and GPCR Perturbations
Set type: genes differentially expressed after knockdown, knockout, mutation or overexpression of the named gene
Resource: https://clue.io/

Up-regulated or higher (300):
ABCB11, ABHD11, ABHD18, ACADL, ACTR8, ADARB2, AHCYL2, AIMP2, AMPD2, ANKRD36, AOC4P, APOO, AQP8, ARL14, ARSD, ATOX1, ATP13A2, ATP2B3, ATXN3L, AUH, B4GALT2, B9D1, B9D2, BCAS1, BCKDHB,
BMP8B, BRCA1, BRIX1, BTK, BTN2A2, C11orf24, C14orf93, CCAR2, CCDC170, CCDC22, CCDC33, CCL23, CDADC1, CDC20, CEP250, CGREF1, CHRNB1, CLEC4E, CMTR1, COG5, COLQ, CPEB3, CPLANE1, CRK, CRYBA1,
CST5, CTAGE1, CTIF, CYP2A7P1, DCPH1, DDX5, DENND6B, DGKE, DGUOK, DNAH2, DND1, DRC11, DUSP22, DYM, DZANK1, E2F6, EBF2, EDNRB, EFCAB11, EIF3F, EIF5A2, EIF5B, ELF5, ENOX2, ENY2,
ESRRA, EVI5, FAM106A, FASTKD4, FBXL2, FGF9, FLJ11710, FNDC8, FOXL1, FRK, FSTL3, FTH1P5, FUT7, GAPDHS, GARNL3, GCM1, GFPT1, GLP2R, GNRH1, GP5, GP9, GPATCH4, GPR135, GPR88, GRIP1,
GRTP1, GTF2B, GUCA2A, H1-2, H2AC4, H2BC11, HCAR3, HDAC9, HERC2P3, HEXA-AS1, HLA-F, HMGN5, HOXB8, HRC, HSPA9, ID2B, IFNA10, IFNA2, IFNA6, IFNB1, IKZF2, IL1R2, IL22, ISG20L2, KAZN,
KCNK13, KDSR, KEAP1, KIAA0087, KIF25-AS1, KISS1, KIT, KLHL24, KRT75, KRTAP1-1, LAG3, LCOR, LHX1, LIG3, LILRP2, LINC00837, LLPH, LOC100128640, LOC100129250, LOC647070, LOC81691, LRP1B, LYRM1, LZTS1, MACF1,
MAGEH1, MAGEL2, MAK, MANBA, MAP2K3, MAP3K20, MBP, MFHAS1, MINAR1, MIP, MIPEP, MKRN3, MKRN7P, MLL4, MLLT3, MMP27, MORF4L1, MRPL33, MRPS18C, MSL3, MTMR8, MUSK, MYB, MYBPC3, MYCL,
MYO7A, NCAN, NDUFB11, NDUFS8, NFATC3, NFKB2, NHP2, NR3C1, NRDE2, NSUN7, NXT1, OBP2A, OPA3, PACRG, PDPK1, PEX5L, PFKFB4, PLEKHF1, PMEPA1, POLR1E, POU5F1B, PPP1R12A, PRKAA2, PRPSAP1, PSMD14,
PSMD8, PSMG2, PTGS2, PTPRN2, PYGO1, PYY, RAB40AL, RAD23A, RAD52, RALGPS1, RAPSN, RASAL2, RBMXL2, RCL1, RENBP, REPS1, RIOK2, RITA1, RNF32, RPL31, RPL7, RPL7A, RPN1, RPS18, RPS6,
RRS1, RWDD2A, S100P, SCAND1, SCGB1D1, SCN10A, SEC31A, SEZ6L, SF3A3, SFRP5, SH2B2, SIRT4, SIVA1, SLAMF1, SLC30A10, SLC35B1, SLC36A1, SLC37A4, SLC39A14, SLC43A1, SLC5A4, SLC5A7, SLC66A3, SLCO5A1, SMR3A,
SNTB2, SOX30, SPOP, SPX, SSTR5, ST20, ST8SIA5, SYNJ2, TACC1, TAS2R7, TBR1, TCF25, TECTA, TFAM, TMEM11, TMEM160, TMEM238L, TRAV8-3, TRMT9B, TRPC3, TSKS, TSKU, TSNAX, TUBA4B, UBE2D3,
UBE2O, UBN1, USP9X, UXT, WAS, XAB2, XYLB, ZBTB7C, ZC3H7B, ZFP2, ZFP37, ZMPSTE24, ZNF224, ZNF41, ZNF419, ZNF443, ZNF556, ZNF592, ZNF778, ZNF814, ZNF821, ZNF835, ZNF84, ZNHIT2, ZZEF1

Down-regulated or lower (300):
AAAS, ABCC1, ABCC9, ABCD4, ACAP2, ACE, ACTG2, ADCK2, ADGRL1, ADRA2B, AGPAT2, AKR1A1, AMH, ANPEP, ARHGAP1, ATF7IP2, ATP5PB, ATXN10, BCL2, BCR, BRSK2, CARD10, CASP10, CCL11, CCN1,
CCRL2, CD207, CD44, CD8B, CDC27, CDH1, CDH15, CDK13, CENPU, CEP55, CHM, CHRM4, CHRNA3, CHRNA6, CIDEA, CIITA, CLBA1, CLEC16A, CLEC4M, CNNM1, CNTN5, COIL, COLEC10, CRHR1, CTNND1,
CUL4A, CYB5R3, DBN1, DCAKD, DDAH1, DDAH2, DERL1, DESI1, DHCR7, DIAPH2, DIAPH2-AS1, DKK2, DNAJC8, DNASE2, DNM1, DOCK9, DUS4L, EDRF1, EGOT, EPB41, EPB41L3, EPB41L4A, EPHA1, ERBB2, ERG28,
ETS1, EXT1, FAM131B, FAM149B1, FANCG, FETUB, FEZ1, FGF5, FGF6, FHL1, FKRP, FLAD1, FLT1, FRS3, FUT3, FZD8, GCLC, GFRA1, GID4, GIGYF2, GLE1, GLUD2, GNAI3, GNAT1, GPR107,
GPR37L1, GPR45, GRB7, GSDMD, GTSE1, GUF1, GZMH, H2BC10, H2BC6, HCG4B, HDGFL3, HGSNAT, HIPK3, HMGCS1, HMGN2, HPGD, HS3ST2, HSPA12A, HTN3, IGF2BP3, IHH, IL17RC, INPP5J, IPO9, IQGAP1,
IQSEC3, IREB2, ITGA4, ITGA6, ITGB3, ITPKB, KCNA1, KCNA3, KCNC1, KCNJ6, KDM5B, KIAA0040, KIAA0319L, KIAA1549L, KIF5A, KIFBP, LATS1, LBR, LDB1, LGALS2, LMBRD1, LOC282997, LOC284244, LOXL2, LPAR3,
LPL, LRRC19, LTA4H, LY9, M6PR, MAGEC3, MAN1A2, MCAT, MCPH1, MCUB, MEG3, METTL16, MKS1, MLC1, MMP26, MMRN1, MMRN2, MOCS2, MORC3, MPDU1, MPZL2, MSMO1, MTERF3, MTMR6, MTMR9,
MTNR1B, MYL6, NAB2, NBL1, NCSTN, NDRG4, NEK2, NF1, NKAIN1, NOS1, NOX4, NPAT, NTRK1, NUMA1, NUP50, NVL, OLR1, OR12D2, OR2H1, PAFAH1B2, PAFAH2, PATZ1, PCBP2, PCDHA2, PCYT1A,
PDCD11, PEX11B, PGGT1B, PHLDB1, PIGL, PKNOX1, PLA2R1, POGK, POPDC3, PPFIBP1, PPIB, PPWD1, PRDM5, PRKACA, PRSS53, PRUNE2, PRY, PVT1, PYCARD, PYHIN1, QRICH1, RAB21, RABEP1, RADX, RAPGEF5,
RASA3, RBM15B, RBMX, RFC5, RPL39, RRN3P1, RRP12, S100A13, S1PR2, SAP18, SBF1, SCN1B, SDC1, SELENOT, SEMA5A, SHC1, SLC17A4, SLC18A2, SLC1A6, SLC20A2, SLC30A4, SLC5A2, SLC67A1, SLC6A2, SMAD9,
SNN, SNPH, SPARC, SSH1, ST8SIA3, STMN2, STRN, STX2, SUSD5, SV2A, SVIL, SYT1, TAF6, TAL1, TBC1D22B, TBC1D8, TCL1B, TET3, TJAP1, TMEM121, TNFRSF13B, TRIP11, TRPC6, TRPM8, TSPO2,
TSPOAP1, TTC23, ULK2, USP46, VPS13D, VPS28, WNT2B, YIPF3, ZAP70, ZBED4, ZBTB44, ZBTB6, ZER1, ZKSCAN3, ZKSCAN4, ZNF174, ZNF185, ZNF287, ZNF318, ZNF395, ZNF410, ZNF480, ZNF549, ZNF688, ZSCAN32

Set: CXCR2 knockdown 96h HA1E
